Set: MGS502 Human male quad oesophegal gastric or pancreatic cancer v healthy GSE34111
Species: Homo sapiens
Database: Enrichr library SysMyo Muscle Gene Sets
Study: GSE34111
Set type: genes differentially expressed in disease samples or models against controls
Resource: http://sys-myo.rhcloud.com/

Down-regulated or lower (141):
SIX4, IMPA1, AREL1, ZNF34, PAQR9, MOB3A, TIMM21, SLC25A39, ECH1, IFT43, METTL1, MMACHC, NAT9, LINC03011, SLC43A1, FAM3A, PRAF2, CAVIN3, RGN, CTSA, RP11-442G21.2, RRAD, SEPSECS, ITGB1BP2, TRAP1,
SPAG7, SNAI3, GON7, WDFY3-AS2, BSG, ISG20L2, ST3GAL6, GLRX2, SCAMP4, KLHL18, CPT2, NRG4, CIDECP1, EFEMP2, ARPP19, ERVK3-1, MCU, SPHK2, DOLK, BOLA1, KLHL12, OST4, EDN1, PANK4, ARL2BP,
ALG14, GNAZ, CDR2, RP11-403P17.3, GUCD1, TIMM8B, DHX32, FH, SERPINB1, TECRL, AP5S1, RAB11B, STAMBPL1, HAUS8, LSM7, POLR2L, SKIDA1, TACO1, RP11-301O19.1, TPM4, AC005224.2, COQ7, HSPA12A, MME, NYNRIN,
DENND2B, MRPL44, EHD3, LAMTOR5-AS1, CFAP95, ACOT13, DIS3L, TLE2, CTD-2371O3.3, TTLL1, RRAGB, CCDC126, NDUFAF7, GORASP1, DNAJC12, PDK2, NSUN3, LA16C-380H5.5, TRIL, UCKL1, USP40, CYP39A1, NME7, CCN3, TXN2,
KATNIP, CKMT2, MUL1, RP1-151F17.2, SLC25A43, AIP, MTFR1L, MTRF1, NUCB1, UBE2M, MGRN1, ESRRA, GATB, SNHG9, CES2, CIDEB, CFAP263, ACOX3, PLOD3, DNAJC19P9, DNM3OS, ALG3, MON1A, TMT1B, SLC25A20,
RP1-267D11.6, ACBD5, ITPA, NOP16, KYAT1, CNP, RP11-355B11.2, KPTN, ACADVL, CSH2, C14orf180, NKIRAS2, DNAJC19, NPY6RP, RASD2, TNNI3
